Gene set: LJP005 HEPG2 24H-YM-201636-0.12
Species: Homo sapiens
Database: Enrichr library LINCS L1000 Chem Pert
Set type: genes differentially expressed after treatment with a drug or compound
Resource: https://clue.io/

Up-regulated or higher (33):
DDIT4 ALDOC GLUL IGF2BP3 HMGCS1 PLCB1 MAGEA3 LBH STIMATE ALCAM HMGCS2 MAGEA6 COBLL1 MAGED1 NR3C1 NDRG1 BLNK MT1F TRIM2 ITGBL1 BEX1 GSTA1 MT1G LY75 PSAP
TMEM97 ASAH1 SQOR SRGN ACAT2 SSBP2 LSS DHRS3

Down-regulated or lower (27):
- CALU (calumenin)
- CKS2 (CDC28 protein kinase regulatory subunit 2)
- CRIP1 (cysteine rich protein 1)
- CSE1L (chromosome segregation 1 like)
- CXCL14 (C-X-C motif chemokine ligand 14)
- CXCR4 (C-X-C motif chemokine receptor 4)
- DLC1 (DLC1 Rho GTPase activating protein)
- DNM1L (dynamin 1L)
- EDNRB (endothelin receptor type B)
- ERGIC2 (ERGIC and golgi 2)
- GGH (gamma-glutamyl hydrolase)
- GOLT1B (golgi transport 1B)
- HLA-DQA1 (major histocompatibility complex, class II, DQ alpha 1)
- IFI6 (interferon alpha inducible protein 6)
- KRT8 (keratin 8)
- LUM (lumican)
- MET (MET proto-oncogene, receptor tyrosine kinase)
- NUTF2 (nuclear transport factor 2)
- OLFML2B (olfactomedin like 2B)
- PCNA (proliferating cell nuclear antigen)
- PHLDA1 (pleckstrin homology like domain family A member 1)
- REXO2 (RNA exonuclease 2)
- SFN (stratifin)
- SLC39A6 (solute carrier family 39 member 6)
- SOX9 (SRY-box transcription factor 9)
- TNC (tenascin C)
- VCAM1 (vascular cell adhesion molecule 1)
